K562 BARASERTIB 1ΜM 24H
Homo sapiens, Enrichr library Sciplex Drug Perturbation Signatures 2025

Set type: genes differentially expressed after treatment with a drug or compound
Resource: https://jaspar.elixir.no/

Up-regulated or higher (499):
WDFY3 CLCN3 PIP5K1B ATE1 ACER3 RARS2 CDC42BPA TRA2B HIPK3 FRS2 GABRG3 RCOR1 UBE3D WDR26 MECP2 UBR5 PSTPIP2 DYNC2I1 ZDHHC14 TPGS1 CHD9 ERBIN DNAH14 NOL4L MACO1
PLEKHM2 ARID4B KCNK1 SMIM8 ATG7 CNST QTMAN ADNP SNX1 ZFPM1 ST3GAL2 PUS7 DENND1B INTS2 MITF TADA3 PIP4K2A YTHDC1 ZNF846 MAP3K7 GMPS RAD51B PBRM1 ZNF611 CDK13
GPHN CUL3 LCP2 ZBTB20 SSBP2 PLCL1 ABHD18 DROSHA ANO10 MTERF3 TNFAIP8 NFIA GATAD2B RBM5 KLF3 HDAC9 HS2ST1 OGDH WDFY2 NSMCE2 MTOR FYCO1 EIF3E TMX3 SAMD8
HLCS SUSD1 DEPDC5 UBE2R2 LTBP1 BCR RUSC2 TFDP2 BRD1 WDR59 RTCA CARD11 STAM RAB10 BAZ1A DYM GLCCI1 USP9X RIC8B DMXL1 SLCO1A2 SCAI MARCHF8 EIF4G3 MBNL1
SNRPA1 ZCCHC7 PPP3CA TP53BP1 KIF5B SYNGAP1 SNW1 MAML2 MAP3K5 EPS15 STX6 PRKAR1B KIF2A MACROD1 CSTPP1 ADGRB3 POU2F1 FBXL20 SMYD3 ATOSA ZFP64 DNAJC1 CMSS1 PMEPA1 SDHA
MFSD11 VPS54 WAPL ZFAND3 MCF2L2 EXOC6 TMEM135 UBE2D2 UBE2V2 SPOPL MSH3 GPBP1L1 MAVS ABL1 KCNQ5 ENSA TRAM2 CTTN STON2 RAP1B PKN2 RAPGEF2 DARS1 SLC25A21 GULP1
STX5 PPARA ELP3 CEP135 KLHL8 PCDH9 IPO11 PDLIM5 RLF GALNT1 NOSIP FBXL13 PDE3B LRPPRC GPR107 XRN1 WDR33 KEL GNGT1 PRIM2 TOMM20 EIF3B MSI2 MTHFD2L RAD23B
HSPG2 LMO2 SEC31A PKP4 SNX9 KDM2A KIF13A ZMAT3 CAMK2G RBM26 MOB1B DMD MAPK14 TAX1BP1 ACVR1 TRPM7 RNFT2 CEP170 IGF2BP3 LRBA B9D1 LARP4B NLK BAZ2B CELF1
RSRP1 MAPK1 RBM39 RICTOR PEAK1 NRIP1 HERC1 TRIM44 CSNK1A1 PGPEP1 VPS41 RORA NPEPPS ANK1 MBTD1 FAF1 SLC2A13 RABGAP1L PHIP GAB3 COL25A1 STXBP5 ZNF609 YY1AP1 CCNL1
COMMD1 MBD5 SLC39A10 ELF2 ANK3 SMAD3 GOLIM4 ADAMTS3 SMG9 RNF149 EXOC4 PTPN12 NIPBL GTF3C1 EPHB4 USP24 SIK3 DGLUCY PIAS2 TNIK MARK3 KDELR2 ADGRV1 NEBL GSE1
PPM1H ATP6V0E1 ACSL4 PI4KA ASXL2 E2F3 XRRA1 CUX1 HCFC1 BTBD9 ZEB2 KAT6B ZMYM4 PSMD14 TET2 IGSF1 ZSWIM6 EDARADD TBL1X FBXO11 PHF21A PDSS2 AIG1 FHIT NDUFV3
PDPR HERC3 PARD3B ANKRD17 IPO9 XPO7 SESN1 DIP2B IGF2R FARS2 LIN28B SLCO2B1 ABCC4 ZDHHC17 KPNA6 UBR1 SERP1 ATP2C1 HIRA ABHD5 TMEM165 COP1 TOP1 NAT10 NUP43
FEM1B ELOVL5 TBCA USP6NL SEPTIN6 MYO1D ZNF804A CFH MEF2C FGF13 ZNF638 MAP4K5 TMEM131L TBL1XR1 FRYL PPM1E NBAS ETFA PDIA5 RIC1 TAOK3 POLK NBEAL1 FAM13B ELAPOR2
BRWD1 ILKAP WDR44 GNAQ MAN1A1 TBC1D4 CAMKMT MYO3B OXNAD1 PCCA TMEM59 MACC1 PROC CRPPA ELOF1 NCOA7 IL16 NPLOC4 G3BP2 FAM222B MAD1L1 TBPL1 RERE IKZF1 ITSN1
VAPB RHEB CNOT6 RYBP WNT5B CASS4 RAB28 POM121C SCAF8 BMPR1A DIP2A SMG1 SLC25A36 CFLAR SSH2 ARID1A BLTP3B PRKCSH UBR3 MCPH1 KAT6A UBE2K TMEM263 AHI1 ASCC3
STK38 TP53BP2 CREM TBC1D14 TMEM63A ZFPM2 AP3D1 FBXL17 ANP32A ATP13A3 ASH1L GALNT10 TRIP12 LSM4 NCEH1 AFF1 KLHL20 CYRIB STAU2 HERC4 PUM1 PHACTR2 CENPP TCF12 XPR1
SEC22A XPO5 ARHGAP6 CDC73 TUT4 CHCHD3 CPED1 UBAC1 HDAC8 CPQ TBCK BRIP1 DCAF10 TBC1D5 NFU1 RAB3GAP1 SLC38A2 MAP2K5 EVI5 HBS1L STAT5B CFAP161 CCNK FAM133B RPS6KC1
CRADD PLEKHA5 NEDD4L BABAM2 MEIS2 INVS RNF216 FOXP1 UBE2H KLHL5 MAPKAPK5 GALK2 IMMP2L SPRED2 PPP6R3 PRKRIP1 ATP11C RNF115 MYO16 MAP4 DPY19L3 NSD2 RNF34 DSCAM SNX4
HACD3 SPC24 ARL15 RIPOR3 ZNF654 KSR1 ARHGAP24 EDEM3 DCUN1D1 TSC22D1 TENT4A MED13 RHAG CPSF4 SFMBT2 ST6GAL1 CORO2A OSBPL9 SRPK2 PTPRB ARHGAP5 TNRC6B ATP6V1H PDE7A USP25
CMTR1 KMT2C METTL8 TMEM164 STAU1 APTX ATF7IP2 CHST11 KIAA0232 STX8 MYO18B PKM UBE2J2 KIF1B CBFA2T3 OGA ATP11B LYPLA1 TIAM2 DOCK8 ZMYND8 TOR1AIP1 ATRX KMT2D

Down-regulated or lower (500):
XPOT, SCAF4, UBAP2, PRRC2C, VPS13A, USP48, AKAP11, AFG2A, PRPSAP2, HSPA4, MYDGF, SPG21, POTEF, TPX2, PAICS, DBF4B, MAST2, SAMSN1, USP3, NF1, CLASP2, PDIA3, NUCB1, SLC6A8, TPR,
STIP1, PTP4A2, HADHA, YES1, TCF25, NMRAL1, MINDY3, CCDC18, IKBIP, TAC4, TXNIP, SRRM2, BLVRB, GNB1, CHML, DYRK1A, PHACTR4, LIN9, RAB11FIP1, RAB27A, CLCN7, PHKB, CNKSR3, KNL1, NUDT4,
ADAMTSL4, RESF1, CSE1L, RHBDD1, LARP4, ZNF83, ANKRD11, HNRNPF, ACTG1, PRDX5, DIAPH3, USP47, SMC4, NAA25, SELENOF, CD151, PSMD1, RHOA, HBG1, RELN, SCD, CCT3, ARHGAP21, DHCR7, KIF20B,
PLOD1, DDOST, LRRFIP2, SLC24A4, RTN4, UBL4A, ACACA, DFFA, RPL23A, HIP1, P2RX1, ASPM, VKORC1L1, HSPA5, LONP1, SRRM1, FASN, DYNC1H1, UGCG, TRIM28, NUP98, KIF11, SPTBN1, RAB11FIP3, PARN,
ITGB5, IBTK, GNAI3, PHF19, CMBL, KCTD20, UIMC1, PRKCA, FAM178B, MSN, MKI67, RBBP4, TLN1, FDFT1, PTBP3, SEC13, RNF217, CENPC, NRDC, RPL19, RRM2, GIGYF2, SETD2, PSME4, KPNB1,
CALU, ZDHHC5, NDFIP1, COX5B, FBXO17, STAG2, EIF4B, DNAJC5, RPS3, CBX5, PCMT1, GON4L, TAF15, LDLR, ANAPC5, MIA3, HDGF, ACSL3, GPC5, RPS10, SSB, RABL6, RALY, MCM7, UBE4B,
RPL28, FUS, RPS2, KTN1, AARS1, SLC1A5, BICD1, EZH2, SDHAF3, TFCP2, ZC3HAV1, SLC7A5, FNDC3B, FAR1, COPA, TMEM131, MACF1, USP32, RPL35, R3HDM2, HSPA9, SFTPA2, KIF14, FANCA, P4HB,
TRIM27, KANSL1, ESYT1, FTH1, FOSL1, PTPRJ, KDM3B, NSD1, RPL18, TUBA1C, RHOH, HSPB1, AKAP9, ARHGEF11, RPL22, SQSTM1, HSPD1, H3-3B, EP400, RPS18, FAM78A, XXYLT1, GEMIN5, SERBP1, NDUFB9,
H4C8, CRK, ATAD5, SUN1, CALR, GPCPD1, EIF4G1, PPP2R5C, TRA2A, BAZ2A, TRAP1, SRP72, RBBP6, UCK2, LARS1, BCAT1, CCDC6, MTMR3, CHAF1A, KIF2C, GAPDH, DENND4C, RDX, EIF2S3, PABPC1,
HNRNPD, GABRE, SACK1A, SLC25A1, YEATS2, RPL6, RBM6, CANX, NR2F6, CERS6, UQCC1, CLSPN, TTC3, TAB3, SLC25A37, OPA3, LMBR1, MAP1B, FAM168B, AK1, LRIF1, GNPDA1, TBC1D22B, WDR41, SSR1,
RACK1, TFRC, PTMA, PNPT1, ECI2, MLXIP, NAP1L1, SUZ12, LOC112694756, JUND, ATP2A3, BLTP3A, HMGN1, HMGCS1, WDR27, IKBKB, PPIL2, NUP153, VCL, APOE, KPNA2, RC3H2, MGST3, TMEM181, CCDC57,
CTCFL, NFATC2IP, RPL30, MTHFD1L, CHSY1, STIL, SMARCA4, TAB2, PCSK7, EP300, TRAPPC9, PPM1G, HIC2, HMGB2, DLGAP5, ALDOC, IQGAP1, PPP2R2A, SHLD2, NUP160, RSL1D1, ABCC1, FTL, PTP4A3, ATP2A2,
RPLP1, CWC27, MYADM, EXT1, SLA2, RPS11, EIF2B3, ACBD6, PTGES3, TMPO, SOD1, CEP162, GMPR, DIAPH1, MRPL13, LBR, PITPNA, BAZ1B, MUSK, MYCBP2, EEF2K, SDAD1, TOP2A, FBXW7, QSER1,
NUCKS1, TMEM41B, TENT2, VDAC2, CDK12, ARHGAP42, CPSF6, COG5, CLASP1, MYO19, PUM2, UBTF, ZC3H3, FLNA, NFE2L2, MCM3AP, ADARB1, NASP, WDR7, ENO1, EGFL7, USP34, LMNA, GART, CSDE1,
FAM20B, STK24, NCOA3, PDIA6, CENPF, LTBP4, HSP90B1, INTS4, S100PBP, DLG1, BRI3BP, HSPA8, RPLP0, MDM2, MRPS18B, TRNAU1AP, SH2B3, NCKAP1, RRP36, SLC6A6, ARID2, CENPE, WSB1, RPL37A, MCU,
LRP12, TRIM56, GCLM, ZYG11A, ETNK1, HNRNPU, HNRNPR, RPL32, MBOAT7, DDX6, CEP290, ANLN, NRF1, ASPH, POLR1A, HBG2, ESYT2, KIDINS220, NUBP2, USP14, EIF4G2, RPL13A, MDN1, AP2B1, CHD4,
MLLT10, RPL3, EIF2S2, MGAT5, EGLN1, ANKRD12, CYB5B, TUBB, BSG, PHC3, BRCA1, XRCC5, AAK1, TASOR2, EPB41, EFHC1, ASH2L, UBR4, NONO, HOOK2, ADAT2, EPRS1, DSG2, UBAP2L, FDPS,
ZKSCAN1, INO80, RPL37, WWOX, VIM, NUDC, CNOT2, PDIA4, RBM10, FBXO9, SLC2A3, RPL12, LMNB2, PDE4DIP, EIF5B, MCM4, RPSA, KHSRP, PREPL, CARS1, TUBA1B, MVD, TRIM24, YWHAB, LRP5,
DCTN5, TNKS, UBE2N, PRKDC, SQLE, MTIF2, TJP1, JARID2, HSP90AB1, RPS8, SND1, USP15, HSP90AA1, GFPT1, BLTP1, POLA1, CLINT1, CDC27, NIBAN1, PRKX, ST3GAL3, CTSH, RAD21, RPLP2, CCSER2,
XKR3, SPG11, SYNJ2, HNRNPA1, ACSM3, KMT2A, P4HA1, RPL27A, ACTN4, CLPTM1, TXN2, UBE2L3, KRT8, MGA, DNAJC9, SENP7, ACTR2, HUWE1, PIK3CB, ARHGAP11B, NOP58, CTSB, RPS24, HNRNPA2B1, SETX
